Organism: Homo sapiens
Source: Enrichr library LINCS L1000 Chem Pert
Set type: genes differentially expressed after treatment with a drug or compound
Resource: https://clue.io/

Up-regulated or higher (55):
H1-2, CRYAB, BEX1, SQLE, TMT1A, PARP2, AK4, ENPP2, SLC1A3, MMP3, NAT1, MSMO1, MXRA7, HSPA1A, TUBB2A, FASTKD5, CFB, EMC3, RAP2C, NDFIP1, FHL1, PLIN2, SC5D, CXCL8, H2BC8,
SCRG1, H2BC12L, TSEN2, ODC1, PRUNE2, RAB23, IDI1, THBS4, TSPYL5, TNC, ELANE, QDPR, FAM117A, HSPB8, H2BC9, H2BC5, CPE, TERF2IP, AGT, H2BC7, PRKACB, REEP5, PSRC1, HMGCS1, JMJD6,
NUP58, BAG3, PRPF4, LYRM1, DEPTOR

Down-regulated or lower (60):
NCF2 CD14 DERA SPINT1 ZNF185 TM4SF1 S100P IER3 OPN3 STEAP3 PTPRF MKNK2 PSMB8 TIMP3 S100A8 PERP KRT7 DPYSL2 IFI44L CDH11 FZD10 HACD3 IFI27 CD24 YBX3
QKI IGSF3 TFAP2A STAT1 ACSL5 TCAF1 AMIGO2 PSCA ERBB2 PSIP1 SLPI MYO6 SLC16A3 LXN VCAN PHLDA1 AKR1B10 TPM1 CDKN1B UBE3C RARRES1 CDH1 SMARCA2 CD58 RCBTB2
S100A9 RAB31 MYC PLBD1 CDC42BPA MYOF NRP1 NRIP1 SCO2 PALLD

Set: LJP005 BT20 24H-pelitinib-10
